# CRCGN015_MCF10A.TP53.M_24H:K02

Organism: Homo sapiens
Source: Harmonizome dataset Carcinogenome Chemical Perturbation Carcinogenicity Signatures
Set type: small molecule perturbation
Association: gene-small molecule perturbation associations by differential expression of gene following small molecule perturbation
Measurement: gene expression by L1000 assay

2,4-dichlorophenol 33.1 um perturbation at 24 h in MCF10A.TP53.M (Carcinogenome)

Increased expression (25):
- AGR2 (anterior gradient 2, protein disulphide isomerase family member)
- HSD17B11 (hydroxysteroid 17-beta dehydrogenase 11)
- ADAT1 (adenosine deaminase tRNA specific 1)
- SPAG4 (sperm associated antigen 4)
- PPP1R13B (protein phosphatase 1 regulatory subunit 13B)
- CARMIL1 (capping protein regulator and myosin 1 linker 1)
- CCDC92 (coiled-coil domain containing 92)
- PPARG (peroxisome proliferator activated receptor gamma)
- TGFBR2 (transforming growth factor beta receptor 2)
- BDH1 (3-hydroxybutyrate dehydrogenase 1)
- FGFR4 (fibroblast growth factor receptor 4)
- ST6GALNAC2 (ST6 N-acetylgalactosaminide alpha-2,6-sialyltransferase 2)
- EDEM1 (ER degradation enhancing alpha-mannosidase like protein 1)
- THBD (thrombomodulin)
- SRC (SRC proto-oncogene, non-receptor tyrosine kinase)
- TIAM1 (TIAM Rac1 associated GEF 1)
- CCL2 (C-C motif chemokine ligand 2)
- ESRP2 (epithelial splicing regulatory protein 2)
- SLN (sarcolipin)
- STAT3 (signal transducer and activator of transcription 3)
- IGFBP6 (insulin like growth factor binding protein 6)
- NFATC3 (nuclear factor of activated T cells 3)
- ANKRD49 (ankyrin repeat domain 49)
- IKBKE (inhibitor of nuclear factor kappa B kinase subunit epsilon)
- APPL2 (adaptor protein, phosphotyrosine interacting with PH domain and leucine zipper 2)

Decreased expression (27):
- ISOC1 (isochorismatase domain containing 1)
- HMG20B (high mobility group 20B)
- MRPS2 (mitochondrial ribosomal protein S2)
- KRT14 (keratin 14)
- NPDC1 (neural proliferation, differentiation and control 1)
- ATG3 (autophagy related 3)
- LAP3 (leucine aminopeptidase 3)
- TES (testin LIM domain protein)
- ACAA1 (acetyl-CoA acyltransferase 1)
- RNF167 (ring finger protein 167)
- MSMO1 (methylsterol monooxygenase 1)
- COG2 (component of oligomeric golgi complex 2)
- RPIA (ribose 5-phosphate isomerase A)
- ADH5 (alcohol dehydrogenase 5 (class III), chi polypeptide)
- PUF60 (poly(U) binding splicing factor 60)
- NSDHL (NAD(P) dependent 3-beta-hydroxysteroid dehydrogenase NSDHL)
- RPS5 (ribosomal protein S5)
- CD320 (CD320 molecule)
- PAEP (progestagen associated endometrial protein)
- GRINA (glutamate ionotropic receptor NMDA type subunit associated protein 1)
- SCRIB (scribble planar cell polarity protein)
- ZC3H3 (zinc finger CCCH-type containing 3)
- EXO1 (exonuclease 1)
- ATP6V1D (ATPase H+ transporting V1 subunit D)
- MTA1 (metastasis associated 1)
- G3BP1 (G3BP stress granule assembly factor 1)
- SLC47A1 (solute carrier family 47 member 1)
